BRD-K90149465
Homo sapiens, Harmonizome dataset LINCS L1000 CMAP Chemical Perturbation Consensus Signatures

Set type: small molecule perturbation
Association: gene-small molecule associations by differential expression of gene following small molecule perturbation
Measurement: gene expression by L1000 assay

Increased expression (51):
DZIP1, AMOT, MST1, FCGRT, TARBP1, C5AR1, RNF130, RPS25, ZNF189, RPS14P3, HNRNPA3, RAB11A, TNFSF4, SOX11, NKAPD1, AMFR, ALDH1A1, GNAS, ZNF354A, ASAP2, ZSCAN18, CDH2, EOLA2-DT, TPT1, C11orf71,
ROBO3, APOA2, SCMH1, AHSG, SIRPB1, LMO2, MTMR11, RPL9, RPL34, ZNF202, SNX19, MPP1, BMX, ZNF384, MAB21L4, TNFAIP3, TXNRD3, RPL35, FGG, ZNF85, TUBA1B, XIC, TCEA2, OTOR, CNOT1,
NUMB

Decreased expression (57):
NFATC3, TMEM156, PIK3CA, SLC75A1, CHRNG, AIM2, DNASE1L2, LALBA, MRPL4, MAP7, PEX13, CHN1, IGFLR1, MAN2B1, LINC00623, RNF167, NTN3, CDK3, SP140, LPCAT1, GATA1, HTATIP2, TULP1, PCLO, FLAD1,
BANK1, PLCH2, ERICH1, FGF6, DENND1B, ELF4, KIF14, PDCD1, MATN4, FBXW10B, CNTFR, IL13RA1, CRACDL, VGF, CHGA, LTB, CD2BP2, FOXB1, HRH2, MAFK, FAM174B, BABAM1, NEU2, PSPN, AP1M2,
DCAF15, GRM4, CCL17, IFNAR1, ABCA12, AP3B2, P2RX5
